# RMND1

Organism: Homo sapiens
Source: CM4AI KOLF21J CRISPRi Gene Perturbation Atlas, Harmonizome

Up-regulated genes (231):
AADACL3, ABCC3, ACAN, ADAMTSL2, ADGRE1, ADRB2, AKNAD1, ALS2CL, ANXA8, APOF, APOH, ARHGAP11B, ARHGAP40, ARMCX5-GPRASP2, ARSD, ASTL, ATP5MG, BCO1, BRDT, C11orf16, C13orf46, C20orf144, CABS1, CACNA1S, CALHM1,
CALR3, CAMK2A, CAPSL, CASKIN2, CBX6, CCDC121, CD6, CDC26, CEP112, CER1, CFI, CHAC1, CHRD, CIMIP7, CLC, CLCNKA, CLEC14A, CLIC3, CMTM5, CNR2, CNTN5, COLEC10, CRB1, CSNK2A3, CTRB1,
CYP2C18, CYSLTR1, DNMBP, DRD2, DUSP9, DYNAP, DYTN, EGFLAM, EIF2S3B, EIF3C, EIF3J, ENTPD6, ERMN, FAM167A, FBXO47, FNDC8, FOXC1, FRS3, FXYD2, GALR3, GARIN6, GATA5, GDF7, GFAP, GJB5,
GLT8D1, GMCL1, GNAT1, GOLGA8T, GPR21, GPR68, GREM1, GRIN3A, GSC2, HES3, HRC, HSD17B13, HSD3B7, IGLL1, IL36R, IZUMO3, KCNA5, KCNV1, KCTD15, KLLN, KMT2B, KRABD2, KRT15, L3MBTL2, LHX1,
LOC124902436, LRRC31, LRRIQ3, LTA4H, LY6H, MAEL, MAGEC3, MAGED4, MAP1LC3C, MB, MEIOB, MPIG6B, MUC20, MYH6, MYL12B, MYO1A, MYPN, NANOS3, NDP, NHERF4, NHLRC1, NIFK, NLRP3, NLRP5, NME2,
NPIPA5, NPM1, NR1I3, NR5A1, NUPR1, NUTM2D, OLA1, OR14A16, OR2A12, OR56B1, PAG1, PCDHA13, PCDHGA3, PCDHGB3, PGR, PKD2L1, PLA2G5, PLXNC1, PML, PNPLA1, POLR3K, POTED, PPP1R1A, PRAM1, PRAP1,
PRR4, PSMA8, RAPSN, RASL11A, RGS11, RIPPLY2, RNF17, ROBO4, ROPN1, ROPN1B, RS1, SAFB, SCNN1G, SELENBP1, SERF2, SERPINB12, SERPINB5, SERTM1, SIDT1, SLC10A4, SLC22A25, SLC23A3, SLC26A2, SLC26A4, SLC39A4,
SLC45A2, SLC8A2, SLC9A3, SMPD1, SNTN, SOHLH1, SPACA5, SPATA31G1, SPEF1, SPMAP2L, SRARP, SSTR5, STX11, TAF9B, TAS1R1, TAS2R10, TASP1, TBC1D10C, TBC1D23, TBX15, TBX22, TGM5, TGM6, TIMM44, TLN1,
TLR8, TMC8, TMEM14A, TMEM229B, TMEM37, TMEM79, TMIGD2, TMPRSS11A, TNFSF15, TPPP3, TPSG1, TRADD, TRPM5, TSPAN8, TUBA4A, UBQLNL, URM1, VAX2, VGLL4, VPREB3, VSIR, VWA3A, XCR1, ZC2HC1B, ZC3H12D,
ZG16, ZNF534, ZNF541, ZNF556, ZNF780A, ZNF98
